Organism: Homo sapiens
Source: Enrichr library Sciplex Drug Perturbation Signatures 2025
Set type: genes differentially expressed after treatment with a drug or compound
Resource: https://jaspar.elixir.no/

Up-regulated or higher (500):
CST3 ARID4A COA1 RPS11 RBM26 KMT2C ATXN7 ARHGAP10 APBB2 ABHD2 WWTR1 PAN3 PRKCH RPLP0 PSMA4 EZR NCOA3 COMMD10 TLN1 BABAM2 FOXP1 SASH1 DEPTOR VEZF1 ZFP36L2
ARHGEF12 DDX24 CSDE1 PRKCSH SEL1L TRIM56 UFL1 TUFT1 RPL7A FAF1 KDM2A CCNI RBMX IPO7 GNPTAB RPL29 HUWE1 PTPN21 APPBP2 WNK1 WSB1 KYNU HMMR LATS2 KRIT1
COX6C RARS1 JAK1 RHPN2 GABPB1 YME1L1 B4GALT1 CCSER1 LARP4B KRT10 MIDEAS FOS PPP1R12A STXBP4 PHACTR2 SNTB2 EEF1A2 ARHGAP24 PRAG1 FTH1 ZNF791 KIF11 TMEM150C HEATR6 RPS4X
DSCAM ROCK1 LDLRAD4 CEP95 LARP4 MBTPS1 FLNA PABPC1 PAWR SRRM2 SYCP2 CDV3 SH3BP5 MAP3K13 MACC1 CALR CTNND2 RPS29 DIP2A DPH6 HMGN1 NUCB1 ERBB3 LRRFIP1 TFF1
CDK19 LMNA CDK4 SYT7 SQLE RPS27 IQANK1 COX5B PCED1B TXNDC16 CBX5 GLMN CDH18 PHAX UBXN2A CHKA ARIH1 RPL23 LYRM4 ZNF518A NEDD9 IQGAP1 RNF19A SEC31A CSNK1A1
CPSF6 MYEF2 PRLR EEF1A1 ANP32B TMOD3 SERBP1 ATP1A4 GNS DENND4A RPL14 RPL15 HACD3 RSF1 CKAP4 YWHAZ CHD4 SLC38A9 WDPCP TMSB10 HIVEP3 ZBTB44 NSMCE1 ANKRD28 TMBIM6
TPT1 DCAF5 TPM1 GOLGB1 DCBLD2 PREPL DCAF4 ZFAND6 TARS2 AKAP9 BUB3 MDM2 TPM4 IFT74 LUC7L3 ESYT2 DSTYK MARK2 TUBA1B STXBP5 DSTN G3BP1 HERC4 CTNNB1 IQCN
BSG EEF2 DDAH1 SEC16A HLA-E ARFGEF3 SMURF2 SCCPDH TRPS1 HSF1 DDX6 SEMA3C FAXDC2 SLC35E1 AGR3 CREBBP RPL37 ATP2B1 AFG3L2 ZRANB1 GAPDH TTC3 DCTN1 RBPJ BTG1
BRAF TSLIG1 PCLO GTF3C1 SLC7A2 WDR45 ZER1 RPL8 RAB31 ENSA TAF7 NUMB DPEP2 ANAPC11 RAB10 TSC22D2 RPL6 HNRNPU RPL11 MXI1 THSD4 RPS12 THRB EFCAB14 MYO5C
ARSG PLEC CC2D1A PTBP3 CHST15 SIN3A RPS5 MXD4 SCAF11 RPL4 OGA NFAT5 SDK1 BRD7 DSPP UBL4A SEC24C USP42 RPS7 ATOSA RPL19 ARL15 RPS28 RPL5 CTBP2
CMTM8 RPS2 MYO10 KLF7 RERE YWHAB PPP3CA RPL35A KCNK6 PRRC2C GDI2 PTPRF EPRS1 DICER1 KANSL1 BMPR2 MAML3 AHNAK PTMS CELF1 FOCAD RPS8 DST NEBL ENTREP1
SCD OSBPL2 COX8A ABI1 DNAAF9 ACTR2 XRN2 UBE3A RPL12 COMMD1 GATA3 LPP ABR RALGAPA2 RPL10A SERINC3 CDSN NR3C1 LAMA5 RPL13A EEIG2 ERN1 DTNB ZFC3H1 KPNA6
ARPC2 RPS10 SORT1 RPS18 MARK3 TMTC3 HDLBP RPL18 LY6E RPLP1 PPP2R5E NRIP1 BUD23 KMT5B PREX1 BAZ2B TACO1 RACK1 ZIC1 RDX STAU1 RPS23 NOL10 FMN1 UBR4
NECTIN2 RAB1A RAB3D WRN BBLN HACD2 NFATC2IP MED13 RPS24 PLEKHB2 SBNO1 SGCG VEZT RPL23A CPSF1 MTDH CXXC5 CNNM2 ESCO1 COL18A1 PMEPA1 BCL2L13 AGR2 ERC2 COBL
IRF2BPL ARID4B METTL15 CELSR2 MAX DAD1 PATJ CTNNA1 EDF1 IMMP2L GLE1 SUMF1 TEX10 ZNF638 CRIM1 COL4A5 RPL30 CPNE3 RPN1 COP1 ANKAR SGMS1 RPS3 PJA2 BPTF
TTC28 KMT2E ELP4 FREM2 NRAS ERBB4 APRT TEAD3 DOCK5 LAPTM4A ACBD3 CYP1B1 BOD1L1 UBE2H YY1AP1 ZNF407 ZMYND8 LGALS3 IGFBP5 PPP1CA SETX SPOP KDELR1 FBXO34 TLK2
SLC25A16 UBTF TRIM37 ZNRF1 ARSD CAND1 SLC39A6 PXDN ECHDC1 NEK7 CUL5 ARFGEF2 IGSF1 DCAF10 PGR GOLGA2 WASF2 BTBD7 TFDP2 NEO1 SF3B4 TBC1D9B EGR1 SERF2 BRWD1
ZNF217 PHF20L1 FBXL20 TEAD1 SCFD1 BAG1 PHF21A ROBO1 ASH1L SMURF1 PPM1D TM7SF3 ZNF33A SENP5 MRPL13 UGDH PAPSS2 RYBP RPS6 RTF1 MKRN1 RPL37A RPL35 MRPS31 SCAMP2
SHQ1 RAD23B ROCK2 TNK2 HECTD1 BASP1 RPSA PTPRG EPHA6 HIF1A IP6K2 PDPR PGRMC1 TPD52 KDM5B GNB1 SLC19A1 GNA14 ZNF516 P4HA1 SEPTIN9 SSNA1 TGOLN2 PDS5B PTPN4
IREB2 UBQLN1 RPS21 HP1BP3 MED27 APPL2 PDE8A COPB1 TRIQK CRNKL1 SP3 ATP2C1 UTRN GRID1 ABHD17B DYNLL2 KDM7A COBLL1 ODF2 EIF5 ELP2 NHS IRS1 GABPB2 BCOR

Down-regulated or lower (497):
MKI67, STAT3, GPATCH8, NAP1L4, FAU, CLASP1, FASN, IL17RA, SPATS2L, LRMDA, SCMH1, FGF12, PLCB1, WAPL, ADGRL1, PCCB, PSME2, WWC1, DCTN2, KARS1, IFI27, NSRP1, SEC23A, BRD1, BRIP1,
SELENOS, RHOBTB3, ASCC3, NPM1, HELZ2, RAD9A, ABHD3, FNBP4, SMYD3, PBX1, IFITM3, GLO1, ARFGEF1, ACTN1, CYRIB, RTN4RL1, DDX42, CCT6A, PHIP, MYO5B, TGFB2, CNKSR3, ANXA2, NFIB, DYNC2I2,
RRP1B, TRIM33, TRPM7, USP32, IST1, NBPF12, MTMR6, NADSYN1, IFI6, STRBP, NSMCE2, GPR137C, TMCC1, ETFA, PKMYT1, CAMKMT, NCOR1, ELOVL6, NAALADL2, NOS1AP, NQO1, PKM, FRAS1, RUNX1, TUFM,
PRSS23, LLGL2, TAPBP, CANX, POTEF, DIP2B, SIDT1, ATF7IP2, AP1S3, MKLN1, SLF2, FGF13, RAD18, SENP6, ZDHHC7, ASPM, RBM4, BRCA2, PRC1, PCMT1, VAPB, RANGAP1, AGAP1, BRD4, RHEB,
LRBA, NDFIP1, IGF1R, RNF130, OGDH, CCDC12, BRCA1, KLHDC4, FGD4, TUBD1, NALF1, JARID2, SREBF2, BCAS4, DNMBP, UBA1, APOD, ARID3A, LRP6, HIP1, ADIPOR2, ORMDL2, ITCH, HERC6, TRAPPC9,
DYNC1H1, FAM13B, GFRA1, PPM1H, STAT1, FRYL, SRSF11, BTBD10, SAMD4A, NUDC, CKAP5, NPLOC4, ABHD18, CEP350, NRCAM, DDX46, HECTD4, ANXA11, TBC1D9, RBM25, CLIP1, MLLT3, CARS1, MYO1B, API5,
FDFT1, ITPR2, STRN3, KDELR2, MCU, HSP90AA1, KMT2A, NCS1, VRK1, ESRP1, SKA2, NCAPG2, CD81, ABCA2, NTMT1, GALNTL6, KIF22, EFTUD2, ENTPD5, ITGAV, PARP9, MAP2K1, TIAM1, TCF7L2, FANCC,
XRCC6, BRI3BP, GNAQ, EMP2, NSD2, GPBP1, NUP210L, PNPT1, PSMB7, CUX1, PARP14, PLCXD3, NDUFB9, SPTBN1, WDR62, SULF2, CBL, H1-10, TTF2, ARHGAP5, NRDC, RPTOR, MID2, EDRF1, RALGPS2,
CENPT, ICE1, SCARB2, ZMYM2, TTC17, REEP3, SCARB1, HCFC1, SPATS2, POLGARF, TET3, DOCK9, CAMTA1, PRKD1, TCF20, MROH1, WDR82, KRT19, WWC2, YWHAE, SLC9A2, PPP6R2, ZSWIM6, CPA6, ADCY9,
MCM3, SNRNP200, RPL38, SLC38A6, PHF20, RANBP17, UBE2D3, ZFR, CACNG4, TBL1XR1, SPG7, PCGF6, BIRC6, SLC24A3, TACC3, HIBADH, CLDN4, PPFIBP1, ZNF710, ESR1, GPATCH4, WDHD1, FAM193A, MSI2, SEPTIN6,
TNFRSF12A, KPNA1, ZZEF1, TRIO, RC3H1, PIK3R1, MAP3K9, DNMT1, TET2, KIAA1958, RBFOX2, FBXL17, OLFM2, RNF216, PPP2R2D, DNAJA1, SENP1, NDUFAF6, MGP, P4HB, MYOF, ELF2, NEMF, REPS1, FZR1,
FOXK2, MIA2, E2F3, ARPP19, MNAT1, SH3BGRL, GATAD2A, MYH14, ATG4B, CYP20A1, FOXN3, DCAKD, RPS6KA3, SMARCC1, EVL, RFWD3, LRIG1, ANKFY1, NUP88, UBE3D, PSMD1, MAST4, ALCAM, XBP1, STX8,
CENPP, WWOX, NOTCH3, MAP2K4, PRRC2B, MED15, MAP4, TYW1B, PDZRN3, TUBB4B, CHRNA5, SAPCD2, GRHL2, OAS3, RSRC1, UBL3, UPF2, MTCL2, ISG15, ZNF107, ZNF786, ZNF250, ZNRF3, RAD51B, GTPBP4,
GSE1, PTRH2, SRPK1, ADAR, TMEM131, STARD10, PACS1, NCOR2, UNK, FANCM, UBAC2, MYBL1, MAP4K4, PHGDH, HERC2, IGFBP4, ACACA, BMERB1, EIF4G1, ILRUN, MORF4L2, ANKS1B, DMXL2, PRPF6, PRKCI,
METTL2A, CCDC91, BTRC, GAN, SPTSSB, TUBB, LARGE1, SIPA1L1, HMGB1, ASCC2, KPNB1, DUSP16, SFPQ, IRAK1, SHROOM2, FER, GSPT1, TMEM223, MAPK6, SYNE2, RFX7, ARRDC3, AHCTF1, NINL, USP37,
NDUFC2, EIF2AK2, ATXN2, MLPH, ZFAND3, EPB41L2, ZFHX3, AKIRIN2, KIF4A, ARHGAP35, DTNBP1, NHERF1, NFX1, CCT5, FANCI, SLC38A1, STX16, CTBP1, ENAH, PITPNC1, RBMS1, TOP6BL, ZNF609, DHX32, TMPO,
PTPRS, ANKRD11, TXNRD1, TANC2, DTNA, PTGES2, DCAF7, RORA, PLEKHA7, HSPH1, MOB1B, CMC2, KLHL20, ANKS1A, SHTN1, MAPK1IP1L, LRCH1, GPC6, CLTA, XXYLT1, SPIRE1, MACROD2, BCAS3, NOL4L, MYH10,
PLXDC2, UBE2G2, SRPK2, RBM39, NRP1, LRP1B, CENPN, SERGEF, UBE4B, GNAS, VTI1A, RALY, POLA2, KDM2B, DPY19L4, TMEM63A, SEC11A, INPP4B, KRT8, SFI1, UBE2G1, CHD6, ATAD2B, ACTG1, DOP1B,
UBB, ATP5F1B, NASP, NSD1, CTSD, BUB1B, MALRD1, SPNS1, DNAJA3, ETV6, PGCKA1, DNAJC1, ARID1B, ZMYM1, SLC12A9, VPS36, CAMSAP2, PKN2, HPCAL1, BICDL1, LRIF1, DGKH, SMC1A, CHEK2, ATAD2,
ORAI2, BST2, KNTC1, PPP4R3A, TMEM64, MTCH2, SYTL2, PLCB4, ELOF1, ARL8B, TUBA1C, DAB2IP, FANCA, PDPK1, GEMIN5, YWHAG, AOPEP, KRT18, LGALS3BP, NUP210, UCP2, VGLL4

Gene list: MCF7 CEP-33779 1ΜM 24H
